Organism: Homo sapiens
Source: Harmonizome dataset Tahoe Therapeutics Tahoe 100M Perturbation Atlas
Set type: drug perturbation
Association: gene-drug perturbation associations by differential expression of gene following drug perturbation
Measurement: gene expression by RNA-seq

Increased expression (100):
- PARP14 (poly(ADP-ribose) polymerase family member 14)
- RNF213 (ring finger protein 213)
- IFI16 (interferon gamma inducible protein 16)
- IFI27 (interferon alpha inducible protein 27)
- PTMA (prothymosin alpha)
- LYN (LYN proto-oncogene, Src family tyrosine kinase)
- ENO1 (enolase 1)
- GAPDH (glyceraldehyde-3-phosphate dehydrogenase)
- FHIT (fragile histidine triad diadenosine triphosphatase)
- LPP (LIM domain containing preferred translocation partner in lipoma)
- FAM13A (family with sequence similarity 13 member A)
- IFI6 (interferon alpha inducible protein 6)
- DDX60 (DExD/H-box helicase 60)
- HERC5 (HECT and RLD domain containing E3 ubiquitin protein ligase 5)
- STAT1 (signal transducer and activator of transcription 1)
- ISG15 (ISG15 ubiquitin like modifier)
- HSP90AA1 (heat shock protein 90 alpha family class A member 1)
- IFIT3 (interferon induced protein with tetratricopeptide repeats 3)
- NUCKS1 (nuclear casein kinase and cyclin dependent kinase substrate 1)
- PLOD2 (procollagen-lysine,2-oxoglutarate 5-dioxygenase 2)
- FBXO32 (F-box protein 32)
- FTL (ferritin light chain)
- FCHSD2 (FCH and double SH3 domains 2)
- CCSER1 (coiled-coil serine rich protein 1)
- MX1 (MX dynamin like GTPase 1)
- P4HA1 (prolyl 4-hydroxylase subunit alpha 1)
- MGST1 (microsomal glutathione S-transferase 1)
- TPT1 (tumor protein, translationally-controlled 1)
- RPS6 (ribosomal protein S6)
- DDX60L (DExD/H-box 60 like)
- CD47 (CD47 molecule)
- IFIT2 (interferon induced protein with tetratricopeptide repeats 2)
- RPS3 (ribosomal protein S3)
- TXNIP (thioredoxin interacting protein)
- IFIH1 (interferon induced with helicase C domain 1)
- SAMD12 (sterile alpha motif domain containing 12)
- B2M (beta-2-microglobulin)
- WSB1 (WD repeat and SOCS box containing 1)
- IFITM1 (interferon induced transmembrane protein 1)
- RAD51B (RAD51 paralog B)
- TMSB10 (thymosin beta 10)
- RPS19 (ribosomal protein S19)
- SPATS2L (spermatogenesis associated serine rich 2 like)
- EIF2AK2 (eukaryotic translation initiation factor 2 alpha kinase 2)
- MYOF (myoferlin)
- ELF3 (E74 like ETS transcription factor 3)
- RPS29 (ribosomal protein S29)
- PELI1 (pellino E3 ubiquitin protein ligase 1)
- IFITM3 (interferon induced transmembrane protein 3)
- ADAR (adenosine deaminase RNA specific)
- RPL23 (ribosomal protein L23)
- CFB (complement factor B)
- RPS8 (ribosomal protein S8)
- RPL34 (ribosomal protein L34)
- ATP1B1 (ATPase Na+/K+ transporting subunit beta 1)
- RPS12 (ribosomal protein S12)
- RPL8 (ribosomal protein L8)
- TOP2A (DNA topoisomerase II alpha)
- RPLP2 (ribosomal protein lateral stalk subunit P2)
- SLC5A3 (solute carrier family 5 member 3)
- PRELID2 (PRELI domain containing 2)
- GPRC5A (G protein-coupled receptor class C group 5 member A)
- IFIT1 (interferon induced protein with tetratricopeptide repeats 1)
- MUC1 (mucin 1, cell surface associated)
- MX2 (MX dynamin like GTPase 2)
- RPL37A (ribosomal protein L37a)
- COXFA4L3 (cytochrome c oxidase associated subunit FA4L3)
- RPL35A (ribosomal protein L35a)
- TNFSF10 (TNF superfamily member 10)
- STEAP4 (STEAP4 metalloreductase)
- MDK (midkine)
- TBC1D5 (TBC1 domain family member 5)
- ZBTB20 (zinc finger and BTB domain containing 20)
- LRRC1 (leucine rich repeat containing 1)
- HSPB1 (heat shock protein family B (small) member 1)
- IFI44L (interferon induced protein 44 like)
- BIRC3 (baculoviral IAP repeat containing 3)
- PCDH7 (protocadherin 7)
- DSTN (destrin, actin depolymerizing factor)
- UQCRB (ubiquinol-cytochrome c reductase binding protein)
- ACSL3 (acyl-CoA synthetase long chain family member 3)
- RIPK2 (receptor interacting serine/threonine kinase 2)
- RHOBTB3 (Rho related BTB domain containing 3)
- MRPS6 (mitochondrial ribosomal protein S6)
- PARP12 (poly(ADP-ribose) polymerase family member 12)
- MBNL2 (muscleblind like splicing regulator 2)
- RPL37 (ribosomal protein L37)
- LGR4 (leucine rich repeat containing G protein-coupled receptor 4)
- LRMDA (leucine rich melanocyte differentiation associated)
- CTSB (cathepsin B)
- RPS17 (ribosomal protein S17)
- RPL32 (ribosomal protein L32)
- RPL19 (ribosomal protein L19)
- RPL9 (ribosomal protein L9)
- SYNE2 (spectrin repeat containing nuclear envelope protein 2)
- HMGB2 (high mobility group box 2)
- EDIL3 (EGF like and discoidin domains 3)
- WARS1 (tryptophanyl-tRNA synthetase 1)
- DENND1B (DENN domain containing 1B)
- LRBA (LPS responsive beige-like anchor protein)

Decreased expression (100):
ITGA2, HSPA5, HSP90B1, ELL2, DCBLD2, GRB10, ACTG1, SAMD4A, LMO7, FN1, IGFBP3, FAM3C, ASPH, LAMC2, TOP1, MBOAT2, LAMB3, SH3KBP1, DTNA, HMGA1, ERRFI1, PPARD, RCOR1, ABL2, CDCP1,
CD55, AKAP13, RASA2, MCTP2, SMAD3, AFF4, EGR1, SMURF1, ZSWIM6, ABTB2, PTPN12, SPAG9, FAM107B, CCND1, PLEC, MYO5B, FNDC3B, PTK2, YWHAZ, USP3, RAB7A, ITGB1, MAP1B, EZR, IGF2BP2,
DUSP6, LOC112694756, UBA6, ZFAND3, UPP1, CTNNA1, STRN3, SPRED2, FOSL1, CD44, DUSP10, MAP3K9, NUP58, SDC4, USP53, TJP1, CAPN2, KLF7, OSBPL3, AFDN, INPP4B, AGO2, TM4SF1, BLZF1, TP53BP2,
VGLL3, PHLDA1, RABGEF1, GBE1, ETV5, ATP13A3, ANXA5, COPA, MEF2A, ANXA2, PSMD14, AREG, ANTXR2, ATP11B, TEAD1, ARIH1, RALGPS2, BZW1, PSD3, MACF1, LHFPL2, MYO10, TMEM165, RTN4, KHDRBS3

Set: Cobimetinib_NCI-H2347
Cobimetinib perturbation in NCI-H2347 cell line (Tahoe Therapeutics)
